Organism: Homo sapiens
Source: BioGRID ORCS
Library: Human Activity-optimized genome-wide library (CRISPRn, knockout, Cas9)
Format: Pool, positive selection
Genes scored: 186
Analysis: Kolmogorov-Smirnov
Study: Zou Y (2020), PMID 32939090

Hits (186):
- ACSL4: p-Value 5e-06
- PEX7: p-Value 2.55e-05
- PEX1: p-Value 3.02e-05
- C3orf38: p-Value 6.54e-05
- MIDN: p-Value 8.33e-05
- CHP1: p-Value 0.000137
- KAT6A: p-Value 0.000278
- KEAP1: p-Value 0.000317
- GPAT4: p-Value 0.000325
- AGPS (alkylglycerone phosphate synthase): p-Value 0.000372
- CNOT8: p-Value 0.000439
- CCN1: p-Value 0.000446
- KRTAP27-1: p-Value 0.000615
- TIA1: p-Value 0.000742
- JTB: p-Value 0.000775
- ZFP28: p-Value 0.000793
- TCAIM: p-Value 0.000828
- FOSL1: p-Value 0.000876
- TIMM8A: p-Value 0.000916
- ACSBG2: p-Value 0.00104
- ETFA: p-Value 0.0011
- ELFN1: p-Value 0.00115
- SPINT4: p-Value 0.00115
- NRN1L: p-Value 0.00119
- MAF: p-Value 0.00151
- MLLT1: p-Value 0.00173
- SLC44A1: p-Value 0.00183
- ANO9: p-Value 0.00199
- VTN: p-Value 0.00268
- FABP3: p-Value 0.00273
- HTR1F: p-Value 0.00278
- TSSK3: p-Value 0.00286
- PCLAF: p-Value 0.00299
- SMG9: p-Value 0.00305
- TXNRD1 (thioredoxin reductase 1): p-Value 0.00333
- UCK1 (uridine-cytidine kinase 1): p-Value 0.00342
- AEBP2: p-Value 0.00344
- IGF1: p-Value 0.00353
- PHKA1: p-Value 0.00391
- OTULIN: p-Value 0.00391
- PEX3: p-Value 0.00423
- PLAAT2: p-Value 0.00499
- THAP12: p-Value 0.00522
- FCHO2: p-Value 0.00543
- POFUT1: p-Value 0.00544
- FREM2: p-Value 0.00598
- TCF23: p-Value 0.00673
- LUC7L2: p-Value 0.00676
- TSC22D3: p-Value 0.00677
- PFKFB1: p-Value 0.00695
- PIN1: p-Value 0.00709
- PQBP1: p-Value 0.00736
- PIGS: p-Value 0.00751
- MMD: p-Value 0.00753
- PCDHA8: p-Value 0.00753
- MYO7A: p-Value 0.00767
- FSTL5 (follistatin like 5): p-Value 0.00787
- DTHD1: p-Value 0.00787
- SAP30L (SAP30 like): p-Value 0.00788
- CLLU1: p-Value 0.00798
- TM2D2: p-Value 0.00804
- GBP5: p-Value 0.00827
- TMEM126B: p-Value 0.00828
- ARL6: p-Value 0.00836
- HYAL3: p-Value 0.00874
- LCOR: p-Value 0.00883
- SKOR2: p-Value 0.00909
- HLA-DOA: p-Value 0.00924
- KDM4A: p-Value 0.00938
- NCOA4: p-Value 0.00947
- PIM2: p-Value 0.0105
- NUDT17: p-Value 0.0107
- ZSCAN21: p-Value 0.0109
- SNRPN: p-Value 0.0109
- LIN9: p-Value 0.0113
- RWDD2A: p-Value 0.0113
- ABCD3 (ATP binding cassette subfamily D member 3): p-Value 0.0114
- TPST2: p-Value 0.0126
- HYDIN: p-Value 0.0128
- NPEPPS (aminopeptidase puromycin sensitive): p-Value 0.0132
- MYADM: p-Value 0.014
- TAOK1: p-Value 0.015
- FAM81A: p-Value 0.015
- COX19: p-Value 0.0152
- STX12: p-Value 0.0152
- LHFPL1: p-Value 0.0152
- MAFK: p-Value 0.0153
- ASTN2: p-Value 0.0159
- ARHGEF6: p-Value 0.0159
- BPIFB1: p-Value 0.0161
- BRAP: p-Value 0.0161
- COL19A1: p-Value 0.0165
- CDON: p-Value 0.0169
- TMEM119: p-Value 0.017
- AHR: p-Value 0.0172
- YPEL2: p-Value 0.0174
- SLC39A8: p-Value 0.0174
- RIPK1: p-Value 0.0175
- GMEB1: p-Value 0.0176
- CXCR4: p-Value 0.0177
- TMEM92: p-Value 0.0177
- RBM8A: p-Value 0.0181
- CMPK1: p-Value 0.0181
- CELSR1: p-Value 0.0182
- BNIP5: p-Value 0.0183
- RNF169: p-Value 0.0184
- DNHD1: p-Value 0.0185
- SIRT7: p-Value 0.0193
- SLC16A11: p-Value 0.0194
- INSL4: p-Value 0.0194
- HACD1: p-Value 0.0195
- KRAS: p-Value 0.0195
- SLC22A8: p-Value 0.0197
- ADAMTS7: p-Value 0.0202
- SPHK2: p-Value 0.0204
- HNRNPAB: p-Value 0.0204
- PLIN1: p-Value 0.0207
- ITGB6: p-Value 0.0207
- ATP6V1C2: p-Value 0.0209
- NABP1: p-Value 0.0212
- DPP10 (dipeptidyl peptidase like 10): p-Value 0.022
- CLEC12B (C-type lectin domain family 12 member B): p-Value 0.022
- MRPL22: p-Value 0.0225
- BTBD8: p-Value 0.0225
- F7: p-Value 0.0231
- KY (kyphoscoliosis peptidase): p-Value 0.0231
- PPP1R3A: p-Value 0.0235
- CD209 (CD209 molecule): p-Value 0.0239
- GCDH: p-Value 0.0245
- ASB16: p-Value 0.0248
- CEP43: p-Value 0.0249
- TTLL4: p-Value 0.0256
- STS: p-Value 0.0258
- HYOU1 (hypoxia up-regulated 1): p-Value 0.0258
- IFITM5: p-Value 0.0266
- SERPINA5: p-Value 0.027
- TOX4: p-Value 0.0271
- TAS2R14: p-Value 0.0272
- ING5: p-Value 0.0274
- TNS3: p-Value 0.0277
- LAT2: p-Value 0.0281
- PTGDR: p-Value 0.0291
- SEMA5B: p-Value 0.0293
- TOPAZ1: p-Value 0.0298
- GLB1L2: p-Value 0.03
- CRYGS (crystallin gamma S): p-Value 0.0306
- TMEM8B: p-Value 0.0312
- CSRNP1: p-Value 0.0314
- TCF7L1: p-Value 0.032
- SLC35G1: p-Value 0.0321
- SNX13: p-Value 0.033
- TEF: p-Value 0.033
- ZNF217: p-Value 0.0333
- POLR3K: p-Value 0.0335
- PPIAL4F: p-Value 0.0336
- DIPK1C: p-Value 0.0337
- EEF1B2: p-Value 0.0339
- TMEM164: p-Value 0.0342
- ARHGAP5: p-Value 0.0349
- CX3CL1: p-Value 0.035
- COL15A1: p-Value 0.0361
- ABCA3: p-Value 0.0367
- PAX4: p-Value 0.0372
- LAMB2: p-Value 0.0381
- HAPLN4: p-Value 0.0384
- FAM229B (family with sequence similarity 229 member B): p-Value 0.0385
- LKAAEAR1: p-Value 0.0385
- ALDOB: p-Value 0.0393
- NUMA1 (nuclear mitotic apparatus protein 1): p-Value 0.0395
- RCAN1: p-Value 0.0414
- ERICH5: p-Value 0.0425
- SMOC1: p-Value 0.0437
- FBXO25: p-Value 0.0437
- GRIA4: p-Value 0.0444
- TSFM: p-Value 0.0452
- NPRL3: p-Value 0.0455
- BAG1: p-Value 0.0458
- PYGB: p-Value 0.0462
- CDCP1: p-Value 0.0465
- ELF1 (E74 like ETS transcription factor 1): p-Value 0.0465
- IL3RA: p-Value 0.0468
- MAP1A: p-Value 0.0472
- ARL1 (ARF like GTPase 1): p-Value 0.0475
- NOTUM: p-Value 0.0478
- RGPD2: p-Value 0.0486
- SIAE: p-Value 0.0499

Screen: Increased resistance to ferroptosis inducing chemical in OVCAR-8, 1S,3R-RSL3 0.5 µM
KO of the hit gene increases resistance to ferroptosis inducing RSL3
Cells: OVCAR-8 (Ovarian Cancer Cell Line)
Setup: Drug Exposure, 4 Days, 1S,3R-RSL3 0.5 µM
Phenotype: response to chemicals
